# Tetracaine-24 mg/kg in Corn Oil-Rat-Heart-5d

Organism: Rattus norvegicus
Source: Enrichr library DrugMatrix
Set type: genes differentially expressed in rat or human cells and tissues after a compound
Resource: https://ntp.niehs.nih.gov/drugmatrix/

Up-regulated or higher (300):
Abcc3, Abi1, Abra, Acat1, Actn2, Actn3, Actr10, Adprhl1, Akr1a1, Akt2, Alas2, Aldh6a1, Alkbh3, Amfr, Anxa5, Apoo, Arhgap21, Arid2, Arl6ip5, Arl8b, Asb8, Atf3, Atp2b1, Atp5f1a, Atp5f1c,
Atp5f1d, Atp5mf, Atp5po, Atp6v1f, Bag3, Bckdhb, Bpgm, Brk1, Btbd1, Btf3, Btg2, Bzw2, C1h11orf58, C20h6orf136, C7h8orf82, Ca14, Cabcoco1, Casq1, Casq2, Ccdc141, Ccdc80, Ccn2, Ccnd2, Ccz1, Cd48,
Cdh13, Cebpd, Chchd3, Chpt1, Cidea, Cisd1, Cisd3, Ckm, Clu, Cope, Cops2, Cox17, Cox5a, Cox6a2, Cox7b, Crat, Cryab, Csrp3, Cstb, Dcn, Depp1, Dus1l, Dusp11, Echs1, Edf1,
Ehd4, Eif3h, Eif4e, Eif5b-ps1, Emc2, Enc1, Epha4, Etfb, Ewsr1, Fabp4, Fbxw5, Fermt2, Fhl1, Folr1, Fth1, Fyco1, Gfm1, Ggh, Gja1, Glod5, Glrx3, Gmpr, Got2, Gpx3, Gripap1,
Guk1, Hadh, Hcfc1r1, Hdip1, Hibadh, Hltf, Hmgb1, Hnrnpa1, Hopx, Hspb7, Hspe1, Ifrd1, Ift43, Immt, Itgb1, Itgb1bp2, Itm2c, Ivd, Jade1, Jam2, Jun, Kank1, Kdelr1, Klc1, Klf9,
Klhl41, Krcc1, Lama4, Lamp1, Lamtor2, Laptm4b, Lars1, Ldb3, Ldhal1, Lgals1, Lhfpl6, Lmcd1, Lmod2, LOC100125365, LOC690109, Lsm5, Luc7l2, Lypla1, Lyz2, Macrod1, Maf1, Mccc1, Mcee, Mdh1, Mgp,
Morc3, Mrpl16, Mrpl21, Mrpl27, Mrpl9, Mrps23, Mrps28, Mrps5, Msl3, Mtx2, Mybpc2, Myh9, Myl11, Myl3, Mylk3, Ndufa3, Ndufb10, Ndufb5, Ndufb7, Ndufb8, Ndufs2, Ndufs6, Ndufv2, Nexn, Nfe2l1,
Nfib, Nit2, Nnt, Nomo1, Nop10, Nptn, Npy, Nrep, Nudt4, Obscn, Ogt, Optn, Pacc1, Park7, Pcbp1, Pdk4, Pdlim3, Pgk1, Pgm2, Phospho1, Plcg1, Pln, Pnpla2, Popdc1, Popdc2,
Ppfibp1, Prph, Psenen, Psmb4, Psmd13, Psme4, Ptgr2, Ptp4a3, Pxmp2, Rab11fip5, Rack1, Ran, Rcan2, Rela, Retsat, RGD1564906, Rgs2, Rho, Rmdn1, Rnaset2, Rnf7, Rpl10, Rpl10a, Rpl29, Rpl6,
Rps15, Rps17, Rps20, Rps3a, Rps5, Rps7-ps20, Rps8, Rsl1d1, S100a9, Sae1, Samm50, Selenow, Serf2, Sh3bgr, Shmt2, Sik1, Slc20a2, Slc25a20, Slc38a2, Slc4a1ap, Sln, Smad5, Smpd1, Sorbs1, Sorbs2,
Spcs3, Stard10, Stard7, Stau2, Stn1, Suclg1, Sytl2, Tceal8, Tceal9, Tcp11l2, Timm8a1, Tln2, Tmcc2, Tmed9, Tmem167b, Tmem38a, Tmod1, Tnni2, Tnni3, Tpd52l1, Tpm1, Tppp3, Trappc13, Trappc2, Trappc2l,
Trim35, Tsc22d1, Tsc22d3, Tsen34, Ttc7b, Txndc12, Txnip, Uba3, Ugp2, Uqcrc2, Uqcrh, Urod, Use1, Vamp4, Vim, Wdr1, Wdr13, Wsb2, Xirp1, Xpo7, Ybx1, Ywhae, Zc3h15-ps3, Zfp638, Zfx

Down-regulated or lower (300):
Abcc1, Acaa2, Acadm, Acadvl, Acta1, Acta2, Adam15, Adamtsl4, Adipor2, Adora3, Adra1b, Agrn, Aifm1, Alas1, Alpk3, Anapc5, Anp32e, Ap2m1, Apln, Araf, Asic3, Atp5pb, Atp6v1c1, Baat, Babam2,
Bola3, Bsg, C13h1orf115, C17h6orf62-ps1, Calm2, Calm3, Canx, Capg, Cav1, Ccdc47, Ccng1, Ccni, Cd320, Cd36, Cd63, Cdc42, Cdk11bl1, Cdk19, Cdkn1a, Cdv3l1, Cept1, Chst10, Churc1, Cmc1, Coa5,
Col4a1, Col4a5, Col5a1, Cops9, Coq10a, Cox8b, Cpd, Cpt1b, Crym, Csde1, Ctsd, Cul3, Cycs, Dcph1, Ddit4l, Ddx6, Decr1, Dennd2b, Dlat, Doc2g, Dram2, Dusp3, Dusp7, Dynll1, Eci3,
Efnb3, Egln1, Eif5, Eln, Ephx2, Faap24, Fam111a, Fam162a, Fblim1, Fbln5, Fbxw11, Fh, Fhl2, Flna, Fos, G0s2, Gadd45a, Gars1, Golga4, Gpc1, Grn, Gstp1, H1f0, Hacd1, Hadhb,
Hand1, Herpud1, Hhatl, Higd1b, Hmga2, Hmgb2, Hnrnpk, Hprt1, Hrc, Hspa5, Hspa8, Hspb6, Hspb8, Hypk, Iars1, Ibsp, Id1, Id3, Ifit2, Inha, Inhbe, Irx4, Isg20l1, Kcnk3, Kcnt1,
Klf4, Kmt2b, Lage3, Lamtor1, Ldha, Ldhb, Lman1, LOC100910973, Lrpprc, Ltbp4, Lum, Mag, Man1c1, Map2k5, Mavs, Mbd3, Mcrip2, Mdh2, Mef2a, Mfn1, Mfn2, Mgat3, Micos10, Mims1, Mpc1,
Mrfap1, Mrpl15, Mrpl17, Mrpl32, Mrps35, Mrps7, Mxd4, Mybpc3, Myh11, Nap1l4, Ndufaf8, Ndufb11, Ndufs7, Nedd4, Nme2, Pabir1, Pacsin3, Palm2akap2, Paqr6, Pccb, Pcmtd2, Pcsk6, Pde4b, Pdia3, Pecr,
Penk, Pfdn1, Pfkm, Pgam1, Pgap6, Pitpnb, Pkdcc, Pklr, Pla2g5, Plk2, Plpp3, Pmp22, Pmpca, Podxl, Pole4, Ppa1, Ppp1cb, Ppp1r14a, Ppp1r18, Ppp1r3c, Ppp2r1b, Prpsap2, Prr14l, Psma4, Psmb10,
Psmb7, Psmd3, Psmd6, Psme1, Ptpn11, Pts, Pttg1ip, Puf60, Pxmp4, Ramp2, Rarres2, Rbbp7, Rbpms2, RGD1561181, Rheb, Rhot1, Rnpep, Rpl12, Rpl23, Rpl32, Rpp14, Rps11, Rps19, Rps6, RT1-Da,
Rtl8a, S100a16, Sar1b, Schip1, Scn7a, Scp2, Sdcbp, Sdhb, Sec11a, Selenop, Sert1, Shank3, Slc16a1, Slc25a3, Slc25a30, Slc25a4, Smyd2, Snrpb, Snx3, Sox18, Sparc, Sparcl1, Sptbn1, Src, Srsf5,
Stat3, Stmn1, Sub1, Dst, Swi5, Tacr1, Tagln, Tagln2, Tbca, Tcea3, Tfrc, Thada, Thap3, Timm17a, Timm23, Tjp1, Tle5, Tmem126a, Tmem147, Tmem14c, Tmem223, Tmem256, Tmem50b, Tmpo, Tnfsf12,
Tpm2, Tpm4, Tpt1, Tram1, Trim72, Triobp, Tsc22d4, Tuba1b, Tubb4b, Tubb5, Txn1, Ube2b, Ubl4a, Ucp2, Uso1, Usp18, Vdac2, Vdac3, Vegfb, Vps51, Wbp2, Wdr83os, Zeb1, Zfp36l1, Zfp91
